Organism: Homo sapiens
Source: Harmonizome dataset CMAP Signatures of Differentially Expressed Genes for Small Molecules
Set type: small molecule perturbation
Association: gene-small molecule associations by differential expression of gene following small molecule perturbation
Measurement: gene expression by microarray

Increased expression (100):
- QKI (QKI, KH domain containing RNA binding)
- PEX26 (peroxisomal biogenesis factor 26)
- CDC42 (cell division cycle 42)
- GPRC5A (G protein-coupled receptor class C group 5 member A)
- NR4A2 (nuclear receptor subfamily 4 group A member 2)
- SLC39A7 (solute carrier family 39 member 7)
- LRRC37A3 (leucine rich repeat containing 37 member A3)
- PDE4D (phosphodiesterase 4D)
- LMNB1 (lamin B1)
- ARL4D (ARF like GTPase 4D)
- AKAP12 (A-kinase anchoring protein 12)
- MDM2 (MDM2 proto-oncogene)
- ADAMTS1 (ADAM metallopeptidase with thrombospondin type 1 motif 1)
- PITPNC1 (phosphatidylinositol transfer protein cytoplasmic 1)
- TFF1 (trefoil factor 1)
- KCTD13 (potassium channel tetramerization domain containing 13)
- PTK7 (protein tyrosine kinase 7 (inactive))
- ALS2CL (ALS2 C-terminal like)
- ELF4 (E74 like ETS transcription factor 4)
- ARL14 (ARF like GTPase 14)
- KRT6B (keratin 6B)
- FABP4 (fatty acid binding protein 4)
- S100P (S100 calcium binding protein P)
- ADGRL1 (adhesion G protein-coupled receptor L1)
- LPCAT4 (lysophosphatidylcholine acyltransferase 4)
- OAS1 (2'-5'-oligoadenylate synthetase 1)
- CBL (Cbl proto-oncogene)
- STC1 (stanniocalcin 1)
- RPP25 (ribonuclease P/MRP subunit p25)
- RFNG (RFNG O-fucosylpeptide 3-beta-N-acetylglucosaminyltransferase)
- CD55 (CD55 molecule (Cromer blood group))
- PKP1 (plakophilin 1)
- EPAS1 (endothelial PAS domain protein 1)
- WWC1 (WW and C2 domain containing 1)
- CHD4 (chromodomain helicase DNA binding protein 4)
- HBEGF (heparin binding EGF like growth factor)
- ANXA10 (annexin A10)
- MINK1 (misshapen like kinase 1)
- IKBKE (inhibitor of nuclear factor kappa B kinase subunit epsilon)
- ARNT (aryl hydrocarbon receptor nuclear translocator)
- SERPINB3 (serpin family B member 3)
- HIRA (histone cell cycle regulator)
- RXRA (retinoid X receptor alpha)
- RHOT2 (ras homolog family member T2)
- IFI44L (interferon induced protein 44 like)
- ARHGAP26 (Rho GTPase activating protein 26)
- OASL (2'-5'-oligoadenylate synthetase like)
- IL33 (interleukin 33)
- PPP3R1 (protein phosphatase 3 regulatory subunit B, alpha)
- YIPF2 (Yip1 domain family member 2)
- MAX (MYC associated transcriptional regulator X)
- ZNF318 (zinc finger protein 318)
- CFLAR (CASP8 and FADD like apoptosis regulator)
- SLC30A1 (solute carrier family 30 member 1)
- GAREM1 (GRB2 associated regulator of MAPK1 subtype 1)
- NPR3 (natriuretic peptide receptor 3)
- EYA4 (EYA transcriptional coactivator and phosphatase 4)
- ZNF473 (zinc finger protein 473)
- AP1S1 (adaptor related protein complex 1 subunit sigma 1)
- CSTF2T (cleavage stimulation factor subunit 2 tau variant)
- IL33R (interleukin 33 receptor)
- LAMA4 (laminin subunit alpha 4)
- KHSRP (KH-type splicing regulatory protein)
- AQP3 (aquaporin 3 (Gill blood group))
- CTH (cystathionine gamma-lyase)
- PTGS2 (prostaglandin-endoperoxide synthase 2)
- PTHLH (parathyroid hormone like hormone)
- PIP5K1A (phosphatidylinositol-4-phosphate 5-kinase type 1 alpha)
- EMSY (EMSY transcriptional repressor, BRCA2 interacting)
- TSPAN9 (tetraspanin 9)
- FLI1 (Fli-1 proto-oncogene, ETS transcription factor)
- RGS14 (regulator of G protein signaling 14)
- KRT6A (keratin 6A)
- RAB4B (RAB4B, member RAS oncogene family)
- ANGPTL4 (angiopoietin like 4)
- DAPP1 (dual adaptor of phosphotyrosine and 3-phosphoinositides 1)
- PTGES (prostaglandin E synthase)
- CCNO (cyclin O)
- ATM (ATM serine/threonine kinase)
- MYRF (myelin regulatory factor)
- MAP7 (microtubule associated protein 7)
- SHISAL1 (shisa like 1)
- ALDH1B1 (aldehyde dehydrogenase 1 family member B1)
- ISG20 (interferon stimulated exonuclease gene 20)
- ULK2 (unc-51 like autophagy activating kinase 2)
- SRSF1 (serine and arginine rich splicing factor 1)
- BAX (BCL2 associated X, apoptosis regulator)
- CRYL1 (crystallin lambda 1)
- LIG3 (DNA ligase 3)
- CLSPN (claspin)
- DDIT4 (DNA damage inducible transcript 4)
- CTSZ (cathepsin Z)
- GRK2 (G protein-coupled receptor kinase 2)
- ACVR1B (activin A receptor type 1B)
- HMOX1 (heme oxygenase 1)
- AMFR (autocrine motility factor receptor)
- MRM1 (mitochondrial rRNA methyltransferase 1)
- TADA2A (transcriptional adaptor 2A)
- KDM8 (lysine demethylase 8 (putative))
- CSNK1E (casein kinase 1 epsilon)

Decreased expression (99):
ACSL5, ACTR3B, ADAM15, AMDHD2, ARMCX4, BMP15, CCN2, CCNJL, CD70, CDK3, CFAP44, CFAP69, CHST8, CPA4, CRYBB2P1, CYP20A1, DEF6, DGCR11, EDN1, EIF5A2, ELP6, FBRS, FGF13, FOXD1, FUT1,
GBP2, GEMIN8, GMEB1, GPR3, H2BC21, HCG4, HHAT, IREB2, JCAD, KLHDC4, KLK7, LOC202181, LRP3, LSM14B, MAGEA5P, MAGEF1, MAMLD1, MCRS1, MCTP1, MFGE8, MMP1, MTHFSD, NACA2, NFKBIL1, NPFFR1,
NPY1R, NRTN, NUDT13, NUP62CL, NUPR1, ONECUT2, OSMR, OVGP1, P2RX1, PADI2, PALM, PRDM1, PRKCE, PRR16, PTX3, RAB3D, RAB3IL1, RAI2, RGS20, RNF39, RUNDC3B, SCGB2A2, SERPINE1, SERPINI1, SLC25A21,
SLC25A40, SLC4A3, SLC9A8, SPIDR, SRD5A3, SSNA1, SUN2, SYCP2, TAOK1, TFAP4, TMCC2, TOPORS, TPK1, TRAPPC2, TRIM21, TRMT2A, USB1, VEGFB, VGF, WDR25, ZNF219, ZNF254, ZNF552, ZNF675

Gene list: dinoprostone-6547
